CPD001 MCF7 6H-priscoline-10.0
Homo sapiens, Enrichr library LINCS L1000 Chem Pert

Set type: genes differentially expressed after treatment with a drug or compound
Resource: https://clue.io/

Up-regulated or higher (19):
- FKBP1A (FKBP prolyl isomerase 1A)
- BBS9 (Bardet-Biedl syndrome 9)
- KCNJ12 (potassium inwardly rectifying channel subfamily J member 12)
- BBS4 (Bardet-Biedl syndrome 4)
- TBC1D1 (TBC1 domain family member 1)
- CD80 (CD80 molecule)
- CD55 (CD55 molecule (Cromer blood group))
- CTBP2 (C-terminal binding protein 2)
- USP14 (ubiquitin specific peptidase 14)
- EGFR (epidermal growth factor receptor)
- CASP10 (caspase 10)
- DIPK2B (divergent protein kinase domain 2B)
- NOS3 (nitric oxide synthase 3)
- EMILIN1 (elastin microfibril interfacer 1)
- BRCA2 (BRCA2 DNA repair associated)
- ART3 (ADP-ribosyltransferase 3 (inactive))
- PAGR1 (PAXIP1 associated glutamate rich protein 1)
- AKR1C1 (aldo-keto reductase family 1 member C1)
- ADCK2 (aarF domain containing kinase 2)

Down-regulated or lower (35):
RAI14 ARHGEF18 MRPS16 BECN1 MPP3 PCMT1 ATP7A TICAM1 FCGR2C CISD1 MAP4K5 ALDH7A1 FUBP1 ANK1 KRIT1 GBE1 TBX10 CDH4 HDGFL3 METRN C6orf62 CAPN10 ACVR1 KDM4B ESR1
POU4F2 CD7 FAT1 ASAP3 TFAP2A POU4F3 PIN1 PPP1R7 TAX1BP1 MAMLD1
